Set: Hexylresorcinol_SW 1088
Species: Homo sapiens
Database: Harmonizome dataset Tahoe Therapeutics Tahoe 100M Perturbation Atlas
Description: Hexylresorcinol perturbation in SW 1088 cell line (Tahoe Therapeutics)
Set type: drug perturbation
Association: gene-drug perturbation associations by differential expression of gene following drug perturbation
Measurement: gene expression by RNA-seq

Increased expression (100):
- TIMP3 (TIMP metallopeptidase inhibitor 3)
- FN1 (fibronectin 1)
- AKAP12 (A-kinase anchoring protein 12)
- IGFBP7 (insulin like growth factor binding protein 7)
- TGFBI (transforming growth factor beta induced)
- COL6A3 (collagen type VI alpha 3 chain)
- AHNAK (AHNAK nucleoprotein)
- MT2A (metallothionein 2A)
- COL6A1 (collagen type VI alpha 1 chain)
- ITGA2 (integrin subunit alpha 2)
- ERRFI1 (ERBB receptor feedback inhibitor 1)
- WNT5A (Wnt family member 5A)
- HYCC1 (hyccin PI4KA lipid kinase complex subunit 1)
- STC1 (stanniocalcin 1)
- ELL2 (elongation factor for RNA polymerase II 2)
- SERPINE1 (serpin family E member 1)
- LOX (lysyl oxidase)
- PLOD2 (procollagen-lysine,2-oxoglutarate 5-dioxygenase 2)
- EXT1 (exostosin glycosyltransferase 1)
- RAI14 (retinoic acid induced 14)
- HLA-B (major histocompatibility complex, class I, B)
- FAM20C (FAM20C golgi associated secretory pathway kinase)
- HSPA9 (heat shock protein family A (Hsp70) member 9)
- TM4SF1 (transmembrane 4 L six family member 1)
- SAMD4A (sterile alpha motif domain containing 4A)
- CLMP (CXADR like cell adhesion molecule)
- SEMA5A (semaphorin 5A)
- THBS1 (thrombospondin 1)
- MAP1B (microtubule associated protein 1B)
- INHBA (inhibin subunit beta A)
- SHB (SH2 domain containing adaptor protein B)
- CALR (calreticulin)
- MICAL3 (microtubule associated monooxygenase, calponin and LIM domain containing 3)
- FAM13B (family with sequence similarity 13 member B)
- NDRG1 (N-myc downstream regulated 1)
- SERPINE2 (serpin family E member 2)
- PRSS23 (serine protease 23)
- IL6 (interleukin 6)
- MAP4 (microtubule associated protein 4)
- CSNK1A1 (casein kinase 1 alpha 1)
- VEGFA (vascular endothelial growth factor A)
- NCOR2 (nuclear receptor corepressor 2)
- HIPK2 (homeodomain interacting protein kinase 2)
- ERBIN (erbb2 interacting protein)
- HIF1A (hypoxia inducible factor 1 subunit alpha)
- CDH13 (cadherin 13)
- CD99 (CD99 molecule (Xg blood group))
- ECE1 (endothelin converting enzyme 1)
- KMT2C (lysine methyltransferase 2C)
- HIP1 (huntingtin interacting protein 1)
- UBE2E1 (ubiquitin conjugating enzyme E2 E1)
- MYO10 (myosin X)
- GAPDH (glyceraldehyde-3-phosphate dehydrogenase)
- COL5A1 (collagen type V alpha 1 chain)
- NOP58 (NOP58 ribonucleoprotein)
- ASAP1 (ArfGAP with SH3 domain, ankyrin repeat and PH domain 1)
- STAT1 (signal transducer and activator of transcription 1)
- TXNRD1 (thioredoxin reductase 1)
- NAV1 (neuron navigator 1)
- PTPN12 (protein tyrosine phosphatase non-receptor type 12)
- CKAP4 (cytoskeleton associated protein 4)
- SBF2 (SET binding factor 2)
- AVL9 (AVL9 cell migration associated)
- ETS1 (ETS proto-oncogene 1, transcription factor)
- TOMM7 (translocase of outer mitochondrial membrane 7)
- FGFR1 (fibroblast growth factor receptor 1)
- UGCG (UDP-glucose ceramide glucosyltransferase)
- TMEM165 (transmembrane protein 165)
- ANKIB1 (ankyrin repeat and IBR domain containing 1)
- DUSP6 (dual specificity phosphatase 6)
- JARID2 (jumonji and AT-rich interaction domain containing 2)
- XPO1 (exportin 1)
- EHD2 (EH domain containing 2)
- DDX17 (DEAD-box helicase 17)
- NCOA3 (nuclear receptor coactivator 3)
- PRKDC (protein kinase, DNA-activated, catalytic subunit)
- TET3 (tet methylcytosine dioxygenase 3)
- SIPA1L1 (signal induced proliferation associated 1 like 1)
- RRM2 (ribonucleotide reductase regulatory subunit M2)
- ITGB3 (integrin subunit beta 3)
- TNS3 (tensin 3)
- TRIO (trio Rho guanine nucleotide exchange factor)
- PLD3 (phospholipase D family member 3)
- RPL31 (ribosomal protein L31)
- CLIP1 (CAP-Gly domain containing linker protein 1)
- MPRIP (myosin phosphatase Rho interacting protein)
- MGAT5 (alpha-1,6-mannosylglycoprotein 6-beta-N-acetylglucosaminyltransferase)
- MTPN (myotrophin)
- BCKDHB (branched chain keto acid dehydrogenase E1 subunit beta)
- ITSN1 (intersectin 1)
- HLA-C (major histocompatibility complex, class I, C)
- ARFGEF2 (ARF guanine nucleotide exchange factor 2)
- QKI (QKI, KH domain containing RNA binding)
- UBE2B (ubiquitin conjugating enzyme E2 B)
- MFF (mitochondrial fission factor)
- IGF2BP3 (insulin like growth factor 2 mRNA binding protein 3)
- RSL1D1 (ribosomal L1 domain containing 1)
- CSNK1E (casein kinase 1 epsilon)
- STC2 (stanniocalcin 2)
- RPS6 (ribosomal protein S6)

Decreased expression (100):
VIM ENO1 HSP90B1 GRB10 IGFBP3 ZCCHC7 CALD1 DSCAM MBD5 ZBTB20 KCNMA1 RBMS3 COL1A2 SPAG9 GLS2 JMJD1C TTC3 DPYD COL1A1 ARF4 SEC24D ITGB1 FNIP1 ITCH SDC4
HSPA5 MMAB HSP90AB1 VDAC1 CANX ARID4B CFDP1 UBC METTL15 LMO7 ZNF207 ZSWIM6 PTN RBFOX2 AFF3 HNRNPC COL5A2 CALU LCOR DSTN RSRP1 TMEM158 NAV2 PURA HIVEP3
AFF4 RIGI DNAJC3 NAP1L1 UACA GOLGA4 KIF1B DCBLD2 RAPGEF6 PHF14 THOC2 CHD9 HUWE1 CAV1 LMNA UBE2O PRRC1 WTAP SEPTIN7 ZC3HAV1 AFDN DDX1 TIMP2 KAZN CWC27
PHC3 EFHD2 CENPF KMT2E TEAD1 FBXW8 VCL SERINC5 GOLGA2 ITPR3 ANKRD12 CTSB AGAP1 TPM4 SEC61G PRELID2 NUP205 ESYT2 MNAT1 FBN1 UBE2H SRSF11 TMOD3 TOP2A CUL4B
